Genes Changed By HSP90 Inhibitor In Quadriceps Of R6/2 Mice GSE95602
Homo sapiens, Enrichr library HDSigDB Human 2021

Study: GSE95602
Set type: gene signatures collected for Huntington's disease research
Resource: https://www.hdinhd.org/

Genes (108):
- TMEM33 (transmembrane protein 33)
- SWT1 (SWT1 RNA endoribonuclease homolog)
- CNDP1 (carnosine dipeptidase 1)
- PDE4C (phosphodiesterase 4C)
- GOLT1A (golgi transport 1A)
- GNAT2 (G protein subunit alpha transducin 2)
- GRXCR1 (glutaredoxin and cysteine rich domain containing 1)
- HSP90AB1 (heat shock protein 90 alpha family class B member 1)
- ATAD2 (ATPase family AAA domain containing 2)
- HSPA1A (heat shock protein family A (Hsp70) member 1A)
- HILPDA (hypoxia inducible lipid droplet associated)
- CCDC117 (coiled-coil domain containing 117)
- CCL23 (C-C motif chemokine ligand 23)
- CCL15 (C-C motif chemokine ligand 15)
- CYP1A1 (cytochrome P450 family 1 subfamily A member 1)
- TGM2 (transglutaminase 2)
- MAGEA2 (MAGE family member A2)
- CCDC121 (coiled-coil domain containing 121)
- DNAJA1 (DnaJ heat shock protein family (Hsp40) member A1)
- SLC2A2 (solute carrier family 2 member 2)
- NAT2 (N-acetyltransferase 2)
- CRIPTO (cripto, EGF-CFC family member)
- HSPA4L (heat shock protein family A (Hsp70) member 4 like)
- SNCA (synuclein alpha)
- FAM107A (family with sequence similarity 107 member A)
- MAGEA6 (MAGE family member A6)
- DGKK (diacylglycerol kinase kappa)
- MAGEA10 (MAGE family member A10)
- B3GAT2 (beta-1,3-glucuronyltransferase 2)
- DNAJB1 (DnaJ heat shock protein family (Hsp40) member B1)
- DEDD2 (death effector domain containing 2)
- CHORDC1 (cysteine and histidine rich domain containing 1)
- SERPINH1 (serpin family H member 1)
- BAG3 (BAG cochaperone 3)
- PCDH8 (protocadherin 8)
- EGFR (epidermal growth factor receptor)
- EDRF1 (erythroid differentiation regulatory factor 1)
- AMPD3 (adenosine monophosphate deaminase 3)
- RASSF4 (Ras association domain family member 4)
- SLC5A3 (solute carrier family 5 member 3)
- VASN (vasorin)
- FGFR3 (fibroblast growth factor receptor 3)
- ZNF663P (zinc finger protein 663, pseudogene)
- HSPA1B (heat shock protein family A (Hsp70) member 1B)
- SEMA3F (semaphorin 3F)
- CLDN15 (claudin 15)
- CNTF (ciliary neurotrophic factor)
- LRR1 (leucine rich repeat protein 1)
- FKBP4 (FKBP prolyl isomerase 4)
- SLC43A3 (solute carrier family 43 member 3)
- GULOP (gulonolactone (L-) oxidase, pseudogene)
- MAGEA9 (MAGE family member A9)
- ESRP1 (epithelial splicing regulatory protein 1)
- HSP90AB3P (heat shock protein 90 alpha family class B member 3, pseudogene)
- PHLDA2 (pleckstrin homology like domain family A member 2)
- DOK6 (docking protein 6)
- STIP1 (stress induced phosphoprotein 1)
- ADGRF5 (adhesion G protein-coupled receptor F5)
- HSP90AA4P (heat shock protein 90 alpha family class A member 4, pseudogene)
- P4HA1 (prolyl 4-hydroxylase subunit alpha 1)
- DLX3 (distal-less homeobox 3)
- ANKRD34A (ankyrin repeat domain 34A)
- HHEX (hematopoietically expressed homeobox)
- ATOH1 (atonal bHLH transcription factor 1)
- NEIL3 (nei like DNA glycosylase 3)
- ATP2A1 (ATPase sarcoplasmic/endoplasmic reticulum Ca2+ transporting 1)
- GLRA2 (glycine receptor alpha 2)
- MAGEA11 (MAGE family member A11)
- RC3H1 (ring finger and CCCH-type domains 1)
- MAGEA9B (MAGE family member A9B)
- SLC27A5 (solute carrier family 27 member 5)
- S100A10 (S100 calcium binding protein A10)
- HSPH1 (heat shock protein family H (Hsp110) member 1)
- ELN (elastin)
- MAGEA3 (MAGE family member A3)
- SERINC3 (serine incorporator 3)
- TFAP2C (transcription factor AP-2 gamma)
- ISL1 (ISL LIM homeobox 1)
- AHSA2P (activator of HSP90 ATPase homolog 2, pseudogene)
- LIN7B (lin-7 cell polarity scaffold B)
- MAGEA12 (MAGE family member A12)
- COX15 (cytochrome c oxidase assembly factor COX15)
- NPPC (natriuretic peptide C)
- HSPD1 (heat shock protein family D (Hsp60) member 1)
- MAGEA1 (MAGE family member A1)
- MAGEA2B (MAGE family member A2B)
- SLC26A4 (solute carrier family 26 member 4)
- ZNF846 (zinc finger protein 846)
- OTOP2 (otopetrin 2)
- MAGEA4 (MAGE family member A4)
- RGS17 (regulator of G protein signaling 17)
- CRIPTO3 (cripto, EGF-CFC family member 3)
- HOXC13 (homeobox C13)
- MAGEA8 (MAGE family member A8)
- NAT1 (N-acetyltransferase 1)
- AHSA1 (activator of HSP90 ATPase activity 1)
- SLC29A2 (solute carrier family 29 member 2)
- NLE1 (notchless homolog 1)
- GPRASP1 (G protein-coupled receptor associated sorting protein 1)
- HSP90AA1 (heat shock protein 90 alpha family class A member 1)
- CCR6 (C-C motif chemokine receptor 6)
- CACYBP (calcyclin binding protein)
- MYH4 (myosin heavy chain 4)
- UNC45B (unc-45 myosin chaperone B)
- SAMD7 (sterile alpha motif domain containing 7)
- GPIHBP1 (glycosylphosphatidylinositol anchored high density lipoprotein binding protein 1)
- PELO (pelota mRNA surveillance and ribosome rescue factor)
- CYP27A1 (cytochrome P450 family 27 subfamily A member 1)
